# tamoxifen

Organism: Homo sapiens
Source: DSigDB
Evidence: expression signature from Connectivity Map microarrays

Down in HL60 cells (1):
- LINC00273 (long independently transcribed non-coding RNA 273)

Up in HL60 cells (3):
DARS1, ZEB2, CNOT3

Down in MCF7 cells (3):
ABCG1, CXCL12, GREB1

Up in MCF7 cells (61):
H3C6 PHLDA1 BHLHE40 MT1X H4C4 H4C2 H4C8 H4C6 ATF3 H3C12 GADD45A RIGI H4C15 IFIT1 H4C16 H4C1 OASL DDIT3 NUAK2 H3C8 H4C11 H4C14 JUN H4C12 IRF1
TNFAIP3 H2AC7 GDF15 DDIT4 H4C3 ISG20 DNAJB9 H3C2 PPP1R15A RND1 MT1H EFNA1 MAFF SLC7A11 H3C10 DUSP1 CHAC1 CCNG2 H3C7 GEM ICAM1 FOS KLHL24 SQSTM1 H3C3
H3C4 H3C11 H3C1 H4C5 H4C13 EGR1 KLF6 PMAIP1 AKIP1 H4C9 DLX2

Up in PC3 cells (2):
- HMOX1 (heme oxygenase 1)
- ANGPTL4 (angiopoietin like 4)

Down in ssMCF7 cells (2):
- GREB1 (growth regulating estrogen receptor binding 1)
- THBS1 (thrombospondin 1)
